Organism: Homo sapiens
Source: Harmonizome dataset CMAP Signatures of Differentially Expressed Genes for Small Molecules
Set type: small molecule perturbation
Association: gene-small molecule associations by differential expression of gene following small molecule perturbation
Measurement: gene expression by microarray

Increased expression (99):
- SAMSN1 (SAM domain, SH3 domain and nuclear localization signals 1)
- TBR1 (T-box brain transcription factor 1)
- PTPN11 (protein tyrosine phosphatase non-receptor type 11)
- PKNOX1 (PBX/knotted 1 homeobox 1)
- BCKDHB (branched chain keto acid dehydrogenase E1 subunit beta)
- CHRNG (cholinergic receptor nicotinic gamma subunit)
- TCF3 (transcription factor 3)
- MAX (MYC associated transcriptional regulator X)
- CCN2 (cellular communication network factor 2)
- COL5A2 (collagen type V alpha 2 chain)
- ARTN (artemin)
- TP63 (tumor protein p63)
- CYP4B1 (cytochrome P450 family 4 subfamily B member 1)
- CA5B (carbonic anhydrase 5B)
- SLC35C1 (solute carrier family 35 member C1)
- PEG3 (paternally expressed 3)
- SERHL2 (serine hydrolase like 2)
- DESI2 (desumoylating isopeptidase 2)
- CD7 (CD7 molecule)
- CRH (corticotropin releasing hormone)
- TRIM2 (tripartite motif containing 2)
- INO80D (INO80 complex subunit D)
- PPP5C (protein phosphatase 5 catalytic subunit)
- KLK7 (kallikrein related peptidase 7)
- CEACAM3 (CEA cell adhesion molecule 3)
- IL2RG (interleukin 2 receptor subunit gamma)
- C10orf95 (chromosome 10 open reading frame 95)
- PTAFR (platelet activating factor receptor)
- FGF18 (fibroblast growth factor 18)
- NEUROD1 (neuronal differentiation 1)
- JAM3 (junctional adhesion molecule 3)
- SLC2A3 (solute carrier family 2 member 3)
- ROCK2 (Rho associated coiled-coil containing protein kinase 2)
- ADAM7 (ADAM metallopeptidase domain 7)
- PLCG1 (phospholipase C gamma 1)
- RGS3 (regulator of G protein signaling 3)
- TMEM209 (transmembrane protein 209)
- LRRN3 (leucine rich repeat neuronal 3)
- TBXA2R (thromboxane A2 receptor)
- IL22 (interleukin 22)
- INSIG1 (insulin induced gene 1)
- LRRC2 (leucine rich repeat containing 2)
- NSD2 (nuclear receptor binding SET domain protein 2)
- CUZD1 (CUB and zona pellucida like domains 1)
- VIPR2 (vasoactive intestinal peptide receptor 2)
- CAMK1D (calcium/calmodulin dependent protein kinase ID)
- CDH6 (cadherin 6)
- BAZ2A (bromodomain adjacent to zinc finger domain 2A)
- WSCD1 (WSC domain sialate O sulfotransferase 1)
- TCF7L1 (transcription factor 7 like 1)
- CAPZB (capping actin protein of muscle Z-line subunit beta)
- PTPRB (protein tyrosine phosphatase receptor type B)
- SIX1 (SIX homeobox 1)
- CA4 (carbonic anhydrase 4)
- SASH3 (SAM and SH3 domain containing 3)
- ITGA8 (integrin subunit alpha 8)
- PMS2P3 (PMS1 homolog 2, mismatch repair system component pseudogene 3)
- CADM4 (cell adhesion molecule 4)
- LDLRAD4 (low density lipoprotein receptor class A domain containing 4)
- BEX4 (brain expressed X-linked 4)
- PPP4R4 (protein phosphatase 4 regulatory subunit 4)
- AGO4 (argonaute RISC component 4)
- OR2H2 (olfactory receptor family 2 subfamily H member 2)
- KIF25 (kinesin family member 25)
- TSC22D2 (TSC22 domain family member 2)
- LARP7 (La ribonucleoprotein 7, transcriptional regulator)
- SLC24A1 (solute carrier family 24 member 1)
- MEGF6 (multiple EGF like domains 6)
- PLCB1 (phospholipase C beta 1)
- NDUFA2 (NADH:ubiquinone oxidoreductase subunit A2)
- HRG (histidine rich glycoprotein)
- AGTR1 (angiotensin II receptor type 1)
- NR2F6 (nuclear receptor subfamily 2 group F member 6)
- RARB (retinoic acid receptor beta)
- BHMT2 (betaine--homocysteine S-methyltransferase 2)
- TAC3 (tachykinin precursor 3)
- G3BP1 (G3BP stress granule assembly factor 1)
- ADGRF5 (adhesion G protein-coupled receptor F5)
- ATP1A2 (ATPase Na+/K+ transporting subunit alpha 2)
- PSD3 (pleckstrin and Sec7 domain containing 3)
- MRAS (muscle RAS oncogene homolog)
- RHEB (Ras homolog, mTORC1 binding)
- SLC7A1 (solute carrier family 7 member 1)
- KRT24 (keratin 24)
- PLIN2 (perilipin 2)
- NOVA2 (NOVA alternative splicing regulator 2)
- FSCN3 (fascin actin-bundling protein 3)
- MAOB (monoamine oxidase B)
- CASP10 (caspase 10)
- SLC30A3 (solute carrier family 30 member 3)
- THPO (thrombopoietin)
- RCAN1 (regulator of calcineurin 1)
- SMR3A (submaxillary gland androgen regulated protein 3A)
- CDADC1 (cytidine and dCMP deaminase domain containing 1)
- WFDC2 (WAP four-disulfide core domain 2)
- GLUL (glutamate-ammonia ligase)
- OSBPL10 (oxysterol binding protein like 10)
- ERO1B (endoplasmic reticulum oxidoreductase 1 beta)
- OVOL2 (ovo like zinc finger 2)

Decreased expression (99):
SEMA4A, SKIC2, MACF1, MED15, PLAT, CYP26A1, SUZ12P1, THBS3, PLEKHO2, PRRG2, CHST8, FAM184A, ALOX12P2, CCNL2, SLC25A21, ZNF430, GSTT1, CRLF1, MANBA, TAF5L, PLCXD1, SULT2B1, TRIP10, ZNF205, STXBP2,
CAPG, B3GNT2, IL15RA, CCDC186, ARR3, XRCC3, EPB41L5, PROCR, LRIG2, KLHL28, ASPSCR1, H4C1, HCFC2, AP4M1, DNAJB2, LONP2, KRI1, DFFB, LOC257152, HTR1E, WDR4, ZDHHC24, CENPT, NPFFR1, IPPK,
CNGB3, KCNS1, EVPL, ARHGAP24, CEL, TUBG2, LCP1, CHAC1, CLSPN, GFPT2, AMH, PCK1, CLCF1, MEIS1, PIM2, ZC3H12A, SIGLEC15, HMOX1, IRF1, GTF3C5, KCNN4, LAMA3, APOD, FAAH, ZNF747,
PLEKHM2, DNAJC28, PDIA3, SRD5A3, KIAA0894, ADORA2B, PADI1, KLF11, LLPH, LSM14B, ZNF219, FAM110B, TPST2, F3, DCAF13, HIRA, CIRSR, MTERF4, HOXC10, ASH1L, IDI2-AS1, RBL1, ANP32A-IT1, KIFC1

Set: adrenosterone-6486
